Organism: Homo sapiens
Source: Harmonizome dataset LINCS L1000 CMAP CRISPR Knockout Consensus Signatures
Set type: gene perturbation
Association: gene-gene associations by differential expression of gene A following perturbation of gene B
Measurement: gene expression by L1000 assay

Increased expression (249):
MAGEA3, CA2, CXCL14, MXI1, SLC38A1, TMEM176B, SLC7A8, DNAJA3, SLC25A46, NIT1, SELENOP, FGFR2, XIC, PCP4, SERPINI1, MAGEA12, ASS1, RARRES2, H2BC5, CADM1, TMEM176A, LEF1, H2BC12, PTGER3, TPST2,
H2AC6, PDCD10, PDE2A, RAB38, SPTSSA, SOCS1, FKBP4, TTC39A, TXNDC9, GGH, CAMKK2, TUBA4A, GCH1, PHACTR2, ACOT7, ARNT2, ENPP2, SLC6A8, ASNS, CHN1, TBC1D9, ALDOA, HCRT, PLP2, SLC30A1,
PRDX2, MMP2, LOX, PPL, SELENBP1, SPINK1, OSTM1, MBTPS1, CLIC2, PLA2G4A, TESK1, BRD4, TMT1A, MID1IP1, TMEM70, ADRA2A, XK, RNH1, LSM5, KRT1, FBXL12, TMEM158, VBP1, ANK2, CHST2,
H2BC9, ATP6V1C1, SHROOM2, BCAT2, CTSV, INTS6, MOB4, SCUBE2, TNNT1, VEGFA, IDO1, CTNNAL1, VAMP7, COX7B, PILRB, GPNMB, HPN, RYBP, CD40, CDKN1C, HSD11B2, DCLK1, GULP1, CXCL13, AKR7A3,
MAGEA1, RNF115, FGL2, RTN4, ZBED5, PRAME, FZD5, ANKRD10, IL32, BANK1, NFATC3, DCPH1, FASTKD1, LRIG1, COL11A1, RTN2, FABP1, MCUR1, GATA2, HTATIP2, NFE2, RBM6, TUBB2A, MOSPD1, KCNS3,
CR2, PDZRN3, ALAS2, ZNF768, DENND1B, H1-2, SHOX2, E2F2, ATP1B3, HNMT, HBD, RAB9A, TMEM126B, SIAH2, MEPCE, CD22, PPBP, LYST, G6PD, ECHDC1, SEMA3C, EGFL6, LRRC15, ARG1, SLC26A3,
SLC4A1, TAX1BP1, CD36, ADIPOR2, WT1, SMARCC2, SPINK5, ENTPD1, CCNC, PRSS8, BEX1, PPP2R5E, BNC2, HMBS, MSRB1, ZNF43, CCN3, MAOA, AKAP17A, SC5D, GOLM1, PDE8A, F13A1, HSPB8, CTSA,
BIRC2, OLFM1, TMEM131, MAEA, ZNF148, KDM6A, TMEM106B, GUCY1A1, SRPK2, GSTA1, HAUS3, PTER, DNASE1L3, ATP7A, NEDD4L, FCMR, DYNLT3, PTGER4, FMR1, MAN2A1, AHSP, UBE2V2, CCL20, ZNF12, CACNA2D2,
STIP1, CYP27B1, SNAP29, DEAF1, RTL8C, GBA1LP, BAZ2A, SNX13, SLC25A13, GARS1, COQ10B, PTPRF, PRR14, GNG11, SENP6, SLC67A1, STX4, SLC7A1, PIGB, ITIH5, KLK1, RC3H2, MYO1D, ORC4, ARMC1,
SLC16A6, USP15, NEMP1, DEFA4, BID, ALDOB, CISH, NMU, CFD, RIDA, TYMP, INSIG1, PANK3, KIF5B, TMEM260, PRPF40A, MINK1, FKBP1B, NDFIP1, CDK5R1, MPP1, RAB32, UNC45A, SUCLA2

Decreased expression (250):
KRT7, PCNA, PROM1, RARRES1, BAMBI, F3, DKK1, S100P, MGP, TCN1, ALDH1A3, ARHGDIB, MMP7, GABRP, TM4SF1, DAPK1, AKAP12, ALDH1A1, SCRG1, IGFBP6, HCLS1, SYNM, AGR2, SOX9, APOD,
CXCL8, ALDH3A1, BHLHE41, C3, CXCL1, SRC, DHRS3, CD14, PDE4B, CCN2, YTHDF1, CDC42, INAVA, COPS7A, MMP1, MIA, ADGRG6, SERPINA3, SMAD3, SLC4A4, SRPX, GMDS, ACTA2, RGS2, CXCL5,
GPX2, MX1, TIMP4, ELK3, RPS4Y1, TPM2, IFI6, ATP9A, ACTG2, AXL, BAALC, SLC16A4, TSPAN8, ATP1A2, UBE2L6, SERPINB9, KAZN, SORBS1, KRT19, PER2, DDX42, PRKCA, FXYD5, SNRPB, ADAMTS1,
TFPI2, LIPG, RBBP4, FERMT1, SRPX2, SERPINB6, AKT3, TNFSF10, UPK1B, ABCA8, SLC12A2, CD59, PADI2, LOXL2, AMIGO2, SLC23A2, SERPINE2, HS3ST1, FHL1, WWTR1, PLAT, TESC, ID4, RASSF2, HEY1,
KCTD12, LAPTM5, ELF3, SFRP1, IFI44L, SOX10, NR2F1, TMEM230, OXTR, GYPC, MUC5B, COL9A3, GSAP, MUC5AC, IKBKE, DEPP1, NOP56, TMEM100, ID1, CHRDL1, FBN2, ASRGL1, ABCG2, PNMA2, PDE4DIP,
SERPINB1, EIF5A, ARHGEF6, FABP5, EREG, NID2, SRGN, HSPA1A, GALNT14, SPARC, TARBP1, MYBPC1, LGALS9, SLCO1B3, FABP7, FOXC1, SEPTIN9, GPX3, PMP2, AMH, PAMR1, CSRP3, CYBA, PITX1, F2R,
LTBP2, SPINT2, BMP7, DRC9, HOXA5, MLF1, STOM, TBC1D31, SPRY2, ITGB4, LTF, TGM2, BMP6, RNASET2, PHLDA1, TFF1, SLC5A6, ZW10, CORO1A, SLC6A14, COBL, SCEL, ICAM2, FOSL1, FN1,
PLK2, ADH1B, ALDH9A1, MUC16, SLC1A1, PTPRN2, ANXA10, PODXL, BBOX1, PLP1, TFPI, AQP4, LIMD1, PPP3R1, TRIB2, DCHS1, RAB4A, A2M, PBX1, UGT2B28, TCAF1, IFITM3, OXA1L, PSMB9, C7,
TCEAL2, CRISP3, GFAP, DKK3, AKR1B1, NEDD9, SPRY4, ABLIM1, NLGN4X, ODAM, YLPM1, PTGIS, CAMK2N1, OPHN1, IFITM2, ARID4A, PI3, GPM6A, PDGFRA, CST1, VSIG4, PIP, CD34, CSGALNACT1, KCNJ16,
CBR3, VAMP8, MYH11, HOPX, PTGES, DLST, FCGBP, FAM171A1, KAT7, ITM2A, TNS3, ID3, AEBP1, RPS14P3, NEBL, POLR2D, PLCB1, CCDC85B, EYA2, AKR1B10, COLEC12, MYH10, GAS1, KCNN4, SRSF5

Gene list: NEK3
NIMA-related kinase 3. This gene encodes a member of the NimA (never in mitosis A) family of serine/threonine protein kinases. The encoded protein differs from other NimA family members in that it is not cell cycle regulated and is found primarily in the cytoplasm. The kinase is activated by prolactin stimulation, leading to phosphorylation of VAV2 guanine nucleotide exchange factor, paxillin, and activation of the RAC1 GTPase. Multiple transcript variants encoding different isoforms have been found for this gene.[provided by RefSeq, Mar 2009] (NCBI Entrez Gene Database, 4752)
Link: https://ncbi.nlm.nih.gov/gene/4752
